Organism: Homo sapiens
Source: Harmonizome dataset LINCS L1000 CMAP Chemical Perturbation Consensus Signatures
Set type: small molecule perturbation
Association: gene-small molecule associations by differential expression of gene following small molecule perturbation
Measurement: gene expression by L1000 assay

Increased expression (210):
CNTLN AASS UGGT2 ZWILCH MYO5C DDX46 E2F8 MACIR ACP6 XRCC4 CASD1 LARS1 FANCL IARS2 MLH3 SNX24 ALDH7A1 GAL3ST4 PAWR IVD STAT1 MXRA8 MELK H1-0 DET1
CRBN RAD52 PTCD3 BRCA2 KIF14 ACADM COQ2 LAS1L OAS1 PUM2 TUBGCP5 MAPKAPK5 C9orf40 PPARGC1A NUBPL HDGFL3 THAP11 CEBPD KIF23 PMS1 SEMA6A ZBTB35 CEP83 FOXE3 VPS13A
CPLX2 CARD8 ZC3H7A INTS13 TFB1M MLLT10 ATM UGP2 NUDT9 POLA1 UPF2 CYP24A1 ACADSB DPP8 FDX1 SEPTIN8 DLD LARGE1 MRPL36 MSH3 PFDN1 ZZZ3 RAB11FIP3 HELLS KLHL4
CHRNA5 NEK9 OGG1 DCK GNAQ ITGB1BP1 TUBGCP3 TTC27 NDUFAF7 CLK4 FANCI EPM2A FER KRT10 KNTC1 BRD7P3 ARMC1 HNRNPK REPS1 PMPCB CTNNAL1 DEPDC1B CNOT7 CCL17 HEATR3
ZNF197 ZNF189 SNHG20 UBE2G2 RWDD3 SYNJ2BP CC2D2B BRCA1 ARSF ANXA5 GNL3 TASOR2 FRYL ZFR TXNDC15 SPDL1 BBS7 DSN1 USP6NL ZNF37BP USP7 TEFM CDK2AP1 IFFO1 AVPI1
PRPF39 RPE OIP5 ATP5PD AGPAT5 PTER ZBTB1 RNASEH1 YME1L1 H2AJ PUS7 STARD13 TFDP1 SLC25A3 SLC4A4 ANKRD28 WDR48 ALAD DNASE2B KPNA5 MINDY3 DHRS2 RXYLT1 MST1R ZFX
MTRF1 ATP11A NSA2 MAGI1 ALKBH1 METTL3 BORA WDR76 GAB1 INHA PUDP PSMC3IP RAD54B DONSON DZIP1 KDELR3 DARS2 UPF3A DHDDS NPAP1 PLIN4 LARS2 SLC12A3 ZNF207 RFC1
ARGLU1 GRSF1 SLC26A2 AGAP1 ACP1 ZBTB25 MORF4L1 NSMCE4A ICE2 FOXN3 TLR7 SULT1E1 ECHDC1 ACSBG1 UQCRH MERTK EXOG OSBPL9 MTHFS CHP2 FKBP11 RFX5 ATP5F1C MAT2B PTGDR2
QRICH1 POLE2 PCNP PPM1A SYNJ2 PURA CPVL SEPHS1 CEP290 UBXN2B

Decreased expression (153):
SYT13, PTHLH, C4BPA, TNFRSF1B, TEC, IGFBP2, MPZL1, MMP19, MMP10, HMGCL, EDC4, OPCML, PHLDA2, CRYM, IL23A, MIER2, ZNF821, POLD2, AQP1, HSPB3, CXCL2, TUBA3D, ITIH3, TRAPPC6A, CCL21,
SLC67A1, GNA15, CFB, CHERP, MMP1, SLC2A6, TNFSF14, HABP2, TAGLN3, RALA, SVEP1, RRBP1, UBE2L6, POLR2H, SARS1, ALAS1, EGR3, SERPIND1, RAP1GAP, ITGA5, AP2A2, TPST1, GPR17, SELENBP1, NNMT,
S100A8, PLAAT1, MMP15, AVL9, SPAG7, VTN, FOSB, HBB, ISYNA1, EIF4G1, CLEC4M, SOCS3, TSN, B4GALT5, ELF3, LPAR2, DCTN5, APP, CLU, NCALD, FTH1, KDM6B, APOA4, PSMD13, TFPT,
CELSR2, ASCC2, YIPF3, RXRB, GABRA3, RAB33A, RGS3, PKNOX2, TSSK1B, TOR3A, S100A9, RPA2, TFF3, RND3, APMAP, PARL, SSTR4, GNPDA1, ZFP36, CFI, NUDC, PRKCI, RUNDC3A, GNL2, SDC4,
SCGB2A1, MAD1L1, F2, RELA, SKIC2, GDF15, ANGPTL8, WLS, NRGN, C1QL1, TDO2, VEGFD, DHX8, ITGB7, ACVR1, TFE3, PSMD2, RABGGTA, POR, ADH1A, STIM1, ACAP2, APOH, PTPN6, HCFC1,
MNMIP1, NCR2, CYP2E1, WFDC2, SMPD1, SLPI, SETX, CCS, ECH1, AARS1, SOX17, HSPB8, NUPR1, PYHIN1, CRMP1, GTF2H4, AVPR1A, LCN2, SART1, TCEA2, PTK2B, ITIH1, SCARB1, NTRK2, CXCL8,
IL6R, KLHL25, MSX1

Gene set: BRD-K64591035
